LJP005 HA1E 24H-roscovitine-10
Homo sapiens, Enrichr library LINCS L1000 Chem Pert

Set type: genes differentially expressed after treatment with a drug or compound
Resource: https://clue.io/

Up-regulated or higher (41):
ADGRG2, AHNAK2, AKR1B1, ANXA4, C3, CAPG, CD40, CD44, CFB, CP, CPB1, CPS1, CXADR, DDB2, DUSP3, ENO2, FXYD5, HEBP1, ITGA3, KRT17, L1CAM, MCOLN1, MUC16, NELL2, NPY1R,
OBSL1, P4HTM, PAN2, PNKP, PODXL, PRKACB, RARRES1, SCG5, SEL1L3, SERPINI1, SRGN, TCEA2, TFAP2A, TFPI2, TGM2, ZNF331

Down-regulated or lower (88):
- IL32 (interleukin 32)
- CADM1 (cell adhesion molecule 1)
- FZD7 (frizzled class receptor 7)
- CFLAR (CASP8 and FADD like apoptosis regulator)
- POSTN (periostin)
- DMD (dystrophin)
- JAG1 (jagged canonical Notch ligand 1)
- DCN (decorin)
- CAB39 (calcium binding protein 39)
- EIF5 (eukaryotic translation initiation factor 5)
- ITM2A (integral membrane protein 2A)
- RCAN1 (regulator of calcineurin 1)
- LEF1 (lymphoid enhancer binding factor 1)
- PRDX4 (peroxiredoxin 4)
- CD99 (CD99 molecule (Xg blood group))
- COL5A1 (collagen type V alpha 1 chain)
- BTG1 (BTG anti-proliferation factor 1)
- TBC1D4 (TBC1 domain family member 4)
- GBP1 (guanylate binding protein 1)
- IER3 (immediate early response 3)
- KLF6 (KLF transcription factor 6)
- NEDD9 (neural precursor cell expressed, developmentally down-regulated 9)
- INHBA (inhibin subunit beta A)
- SERPINE1 (serpin family E member 1)
- CYTH1 (cytohesin 1)
- F2RL1 (F2R like trypsin receptor 1)
- IGFBP5 (insulin like growth factor binding protein 5)
- IFI44L (interferon induced protein 44 like)
- HMGCS1 (3-hydroxy-3-methylglutaryl-CoA synthase 1)
- CEACAM6 (CEA cell adhesion molecule 6)
- ITGAE (integrin subunit alpha E)
- MAFB (MAF bZIP transcription factor B)
- EGF (epidermal growth factor)
- EDN1 (endothelin 1)
- ID4 (inhibitor of DNA binding 4)
- ENO1 (enolase 1)
- PDGFA (platelet derived growth factor subunit A)
- DAAM1 (dishevelled associated activator of morphogenesis 1)
- ICAM1 (intercellular adhesion molecule 1)
- HMGCR (3-hydroxy-3-methylglutaryl-CoA reductase)
- NFKBIA (NFKB inhibitor alpha)
- RHOBTB3 (Rho related BTB domain containing 3)
- WEE1 (WEE1 G2 checkpoint kinase)
- HERPUD1 (homocysteine inducible ER protein with ubiquitin like domain 1)
- LDLR (low density lipoprotein receptor)
- CTNNB1 (catenin beta 1)
- INSIG1 (insulin induced gene 1)
- FBN1 (fibrillin 1)
- ENC1 (ectodermal-neural cortex 1)
- VCAN (versican)
- SLC12A2 (solute carrier family 12 member 2)
- DACT1 (dishevelled binding antagonist of beta catenin 1)
- COL1A1 (collagen type I alpha 1 chain)
- MYH10 (myosin heavy chain 10)
- CEMIP (cell migration inducing hyaluronidase 1)
- LMCD1 (LIM and cysteine rich domains 1)
- MFAP5 (microfibril associated protein 5)
- PDGFRA (platelet derived growth factor receptor alpha)
- CCL2 (C-C motif chemokine ligand 2)
- SUB1 (SUB1 regulator of transcription)
- SPTBN1 (spectrin beta, non-erythrocytic 1)
- LRRC17 (leucine rich repeat containing 17)
- LOX (lysyl oxidase)
- SQLE (squalene epoxidase)
- FABP5 (fatty acid binding protein 5)
- TPM1 (tropomyosin 1)
- S100A11 (S100 calcium binding protein A11)
- TUBB2A (tubulin beta 2A class IIa)
- MAN1A1 (mannosidase alpha class 1A member 1)
- AUTS2 (activator of transcription and developmental regulator AUTS2)
- MAPK6 (mitogen-activated protein kinase 6)
- PDGFD (platelet derived growth factor D)
- KLF7 (KLF transcription factor 7)
- MIR22HG (MIR22 host gene)
- CD58 (CD58 molecule)
- RAB1A (RAB1A, member RAS oncogene family)
- CNN3 (calponin 3)
- THBS1 (thrombospondin 1)
- RELB (RELB proto-oncogene, NF-kB subunit)
- MCL1 (MCL1 apoptosis regulator, BCL2 family member)
- DLK1 (delta like non-canonical Notch ligand 1)
- SLC7A11 (solute carrier family 7 member 11)
- PYCR1 (pyrroline-5-carboxylate reductase 1)
- PTPRZ1 (protein tyrosine phosphatase receptor type Z1)
- SFRP1 (secreted frizzled related protein 1)
- LHFPL2 (LHFPL tetraspan subfamily member 2)
- ACTB (actin beta)
- AMIGO2 (adhesion molecule with Ig like domain 2)
